3hr methyldopa
Rattus norvegicus, Enrichr library TG GATES 2020

Set type: genes differentially expressed in rat or human cells and tissues after a compound
Resource: https://toxico.nibiohn.go.jp/english/

Genes (35):
Slco1a4, Dusp1, Lox, Acvr1, GM28035, Gadd45g, Polg2, Rsrp1, Socs2, Slc22a23, Hykk, Prkab1, Lpp, Bpgm, Pcp4l1, Alox15, Slc10a2, Clk4, Sult2a2, Jam2, Clk1, Krt6c, Ppp1r3b, Prelid2, Trib1,
Hycc2, Alas2, Cyp3a9, Sult2a6, Ugt2b, Slc4a1, Cyp26a1, Dux4, Dusp6, Slc25a25
